Gene list: Pitavastatin (Calcium)_NCI-H2030
Species: Homo sapiens
Database: Harmonizome dataset Tahoe Therapeutics Tahoe 100M Perturbation Atlas
Description: Pitavastatin (Calcium) perturbation in NCI-H2030 cell line (Tahoe Therapeutics)
Set type: drug perturbation
Association: gene-drug perturbation associations by differential expression of gene following drug perturbation
Measurement: gene expression by RNA-seq

Increased expression (100):
- FTL (ferritin light chain)
- TMSB10 (thymosin beta 10)
- RPS12 (ribosomal protein S12)
- PPP1R15A (protein phosphatase 1 regulatory subunit 15A)
- RPL36 (ribosomal protein L36)
- ERO1A (endoplasmic reticulum oxidoreductase 1 alpha)
- RPL13A (ribosomal protein L13a)
- TPI1 (triosephosphate isomerase 1)
- RPL37A (ribosomal protein L37a)
- RBM25 (RNA binding motif protein 25)
- RPS3 (ribosomal protein S3)
- KMT2E (lysine methyltransferase 2E (inactive))
- HSP90AB1 (heat shock protein 90 alpha family class B member 1)
- HSP90AA1 (heat shock protein 90 alpha family class A member 1)
- KDM3A (lysine demethylase 3A)
- NDRG1 (N-myc downstream regulated 1)
- RPS19 (ribosomal protein S19)
- CNRIP1 (cannabinoid receptor interacting protein 1)
- RPL7 (ribosomal protein L7)
- PFDN2 (prefoldin subunit 2)
- RHOB (ras homolog family member B)
- DDIT4 (DNA damage inducible transcript 4)
- SPAG9 (sperm associated antigen 9)
- RPS27 (ribosomal protein S27)
- RPLP1 (ribosomal protein lateral stalk subunit P1)
- RPL3 (ribosomal protein L3)
- TPM3 (tropomyosin 3)
- INHBA (inhibin subunit beta A)
- PSMA7 (proteasome 20S subunit alpha 7)
- RPS2 (ribosomal protein S2)
- BHLHE40 (basic helix-loop-helix family member e40)
- RPS6 (ribosomal protein S6)
- PA2G4 (proliferation-associated 2G4)
- TERF2IP (TERF2 interacting protein)
- ANXA1 (annexin A1)
- SRRM1 (serine and arginine repetitive matrix 1)
- NACA (nascent polypeptide associated complex subunit alpha)
- CD109 (CD109 molecule)
- RPL9 (ribosomal protein L9)
- SCD (stearoyl-CoA desaturase)
- HSPD1 (heat shock protein family D (Hsp60) member 1)
- RPS17 (ribosomal protein S17)
- HNRNPA1 (heterogeneous nuclear ribonucleoprotein A1)
- FAM177A1 (family with sequence similarity 177 member A1)
- SLC38A1 (solute carrier family 38 member 1)
- PPDPF (pancreatic progenitor cell differentiation and proliferation factor)
- UBA52 (ubiquitin A-52 residue ribosomal protein fusion product 1)
- GARS1 (glycyl-tRNA synthetase 1)
- RPLP2 (ribosomal protein lateral stalk subunit P2)
- RPL31 (ribosomal protein L31)
- IFITM3 (interferon induced transmembrane protein 3)
- MTHFD2 (methylenetetrahydrofolate dehydrogenase (NADP+ dependent) 2, methenyltetrahydrofolate cyclohydrolase)
- GPX4 (glutathione peroxidase 4)
- RPL18 (ribosomal protein L18)
- HSPB1 (heat shock protein family B (small) member 1)
- RPL35 (ribosomal protein L35)
- RIOK3 (RIO kinase 3)
- FAM168A (family with sequence similarity 168 member A)
- TES (testin LIM domain protein)
- H1-4 (H1.4 linker histone, cluster member)
- PSMC6 (proteasome 26S subunit, ATPase 6)
- UBN1 (ubinuclein 1)
- SLC25A5 (solute carrier family 25 member 5)
- COPA (coat protein complex I subunit alpha)
- RNF38 (ring finger protein 38)
- PCMTD1 (protein-L-isoaspartate (D-aspartate) O-methyltransferase domain containing 1)
- PPIL4 (peptidylprolyl isomerase like 4)
- EIF1 (eukaryotic translation initiation factor 1)
- PNN (pinin, desmosome associated protein)
- TPR (translocated promoter region, nuclear basket protein)
- RPL4 (ribosomal protein L4)
- ISG15 (ISG15 ubiquitin like modifier)
- MYH9 (myosin heavy chain 9)
- RBM8A (RNA binding motif protein 8A)
- ROMO1 (reactive oxygen species modulator 1)
- SNRPA1 (small nuclear ribonucleoprotein polypeptide A')
- HYOU1 (hypoxia up-regulated 1)
- RPS14 (ribosomal protein S14)
- CD44 (CD44 molecule (IN blood group))
- ELF2 (E74 like ETS transcription factor 2)
- AFTPH (aftiphilin)
- RPS10 (ribosomal protein S10)
- RPS6KC1 (ribosomal protein S6 kinase C1)
- COX7A2 (cytochrome c oxidase subunit 7A2)
- TMA7 (translation machinery associated 7 homolog)
- ATP5F1E (ATP synthase F1 subunit epsilon)
- EIF2S2 (eukaryotic translation initiation factor 2 subunit beta)
- CWC15 (CWC15 spliceosome associated protein)
- RPL41 (ribosomal protein L41)
- IFIT2 (interferon induced protein with tetratricopeptide repeats 2)
- RPL35A (ribosomal protein L35a)
- RABGEF1 (RAB guanine nucleotide exchange factor 1)
- SRRT (serrate, RNA effector molecule)
- RAB13 (RAB13, member RAS oncogene family)
- MIS18BP1 (MIS18 binding protein 1)
- RPS15A (ribosomal protein S15a)
- NOP53 (NOP53 ribosome biogenesis factor)
- RPL27 (ribosomal protein L27)
- H1-2 (H1.2 linker histone, cluster member)
- ANP32B (acidic nuclear phosphoprotein 32 family member B)

Decreased expression (100):
GRAMD1B, GAPDH, PDE4D, ROBO2, TM4SF1, DOCK4, PM20D1, TXNRD1, AKAP12, UBC, NRG1, MCL1, VIM, SEMA3C, THSD4, PLOD2, CMIP, ITGB1, PITPNC1, RPS27A, SAMD4A, PARD3, ITGA2, AP2B1, POTEF,
PDLIM5, MAML3, AHNAK, STC1, ACTG1, CRIM1, DYNC1H1, DOCK5, GLS2, BICC1, IGF2, LANCL1, SEMA3A, FGB, UBASH3B, FAM107B, VMP1, STAT3, WWOX, GLIS3, NEBL, SLC38A2, KCNMA1, ASPH, EXT1,
MACF1, APP, SIPA1L1, TBC1D8, XRCC5, RERE, MAP3K20, OSMR, AGAP1, NFAT5, EEF2, BMP6, PPP3CA, SRGAP1, USP34, AKAP13, BIRC3, KYNU, SLC2A3, ERRFI1, PRKDC, TPD52, ZMYND8, TMEM131, BASP1,
EFNA5, DENND4A, TNFAIP8, ARID1B, ENO1, PHLDA1, ANXA2, TFPI, PLS3, ETS1, ASAP1, AK1, IGF1R, POLR2A, DSCAM, DENND5B, FTH1, CALU, ZNF207, TEAD1, GLG1, HIVEP2, JMJD1C, IGF2BP3, SPTBN1
